Organism: Homo sapiens
Source: Enrichr library LINCS L1000 Chem Pert
Set type: genes differentially expressed after treatment with a drug or compound
Resource: https://clue.io/

Up-regulated or higher (60):
- ACSBG1 (acyl-CoA synthetase bubblegum family member 1)
- ACSL5 (acyl-CoA synthetase long chain family member 5)
- ADA (adenosine deaminase)
- AGRN (agrin)
- AIRE (autoimmune regulator)
- AKIRIN2-AS1
- AKR7A3 (aldo-keto reductase family 7 member A3)
- APOE (apolipoprotein E)
- ARF6 (ARF GTPase 6)
- ARHGEF17 (Rho guanine nucleotide exchange factor 17)
- ASAP2 (ArfGAP with SH3 domain, ankyrin repeat and PH domain 2)
- ATP2B3 (ATPase plasma membrane Ca2+ transporting 3)
- ATRAID (all-trans retinoic acid induced differentiation factor)
- ATRX (ATRX chromatin remodeler)
- BAHCC1 (BAH domain and coiled-coil containing 1)
- BAZ2A (bromodomain adjacent to zinc finger domain 2A)
- BCLAF1 (BCL2 associated transcription factor 1)
- BCR (BCR activator of RhoGEF and GTPase)
- BHLHE40 (basic helix-loop-helix family member e40)
- C1orf116 (chromosome 1 open reading frame 116)
- CCND2 (cyclin D2)
- CEP104 (centrosomal protein 104)
- COL10A1 (collagen type X alpha 1 chain)
- CPNE6 (copine 6)
- CREB3L1 (cAMP responsive element binding protein 3 like 1)
- CROCCP3 (CROCC pseudogene 3)
- CUL9 (cullin 9)
- CUX2 (cut like homeobox 2)
- DECR2 (2,4-dienoyl-CoA reductase 2)
- DNASE1L1 (deoxyribonuclease 1 like 1)
- DYRK2 (dual specificity tyrosine phosphorylation regulated kinase 2)
- DYSF (dysferlin)
- EI24 (EI24 autophagy associated transmembrane protein)
- FGF5 (fibroblast growth factor 5)
- GPRASP3 (G protein-coupled receptor associated sorting protein family member 3)
- H2BC4 (H2B clustered histone 4)
- HLF (HLF transcription factor, PAR bZIP family member)
- INVS (inversin)
- ISG20 (interferon stimulated exonuclease gene 20)
- KDM6A (lysine demethylase 6A)
- KLK2 (kallikrein related peptidase 2)
- NRXN3 (neurexin 3)
- NUP98 (nucleoporin 98 and 96 precursor)
- ODR4 (odr-4 GPCR localization factor homolog)
- OGFRL1 (opioid growth factor receptor like 1)
- OXCT1 (3-oxoacid CoA-transferase 1)
- PLEKHH3 (pleckstrin homology, MyTH4 and FERM domain containing H3)
- PNP (purine nucleoside phosphorylase)
- PRPF18 (pre-mRNA processing factor 18)
- PTK2B (protein tyrosine kinase 2 beta)
- RAD50 (RAD50 double strand break repair protein)
- SH3BP5 (SH3 domain binding protein 5)
- TAF1A (TATA-box binding protein associated factor, RNA polymerase I subunit A)
- TAFAZZIN (tafazzin, phospholipid-lysophospholipid transacylase)
- TBC1D1 (TBC1 domain family member 1)
- UBQLN2 (ubiquilin 2)
- ZNF783 (zinc finger protein 783)
- ZNF79 (zinc finger protein 79)
- ZNHIT2 (zinc finger HIT-type containing 2)
- ZNHIT6 (zinc finger HIT-type containing 6)

Down-regulated or lower (83):
- ABCG1 (ATP binding cassette subfamily G member 1)
- ACTB (actin beta)
- ADGRE5 (adhesion G protein-coupled receptor E5)
- AGXT (alanine--glyoxylate aminotransferase)
- ALDH3B1 (aldehyde dehydrogenase 3 family member B1)
- ALDOC (aldolase, fructose-bisphosphate C)
- AMD1 (adenosylmethionine decarboxylase 1)
- ANKRD2 (ankyrin repeat domain 2)
- ANXA3 (annexin A3)
- ARL1 (ARF like GTPase 1)
- ATP2A3 (ATPase sarcoplasmic/endoplasmic reticulum Ca2+ transporting 3)
- ATP5MG (ATP synthase membrane subunit g)
- AUP1 (AUP1 lipid droplet regulating VLDL assembly factor)
- BAIAP2 (BAR/IMD domain containing adaptor protein 2)
- BCL6 (BCL6 transcription repressor)
- CALCRL (calcitonin receptor like receptor)
- CASKIN2 (CASK interacting protein 2)
- CD58 (CD58 molecule)
- CDC14B (cell division cycle 14B)
- CDC16 (cell division cycle 16)
- CDKN1A (cyclin dependent kinase inhibitor 1A)
- CELA2B (chymotrypsin like elastase 2B)
- CES3 (carboxylesterase 3)
- CLDN11 (claudin 11)
- CLEC5A (C-type lectin domain containing 5A)
- COL4A6 (collagen type IV alpha 6 chain)
- COMMD4 (COMM domain containing 4)
- COPS7B (COP9 signalosome subunit 7B)
- CRIPT (CXXC repeat containing interactor of PDZ3 domain)
- CUL5 (cullin 5)
- CXCL1 (C-X-C motif chemokine ligand 1)
- DDX27 (DEAD-box helicase 27)
- DHX9 (DExH-box helicase 9)
- DNAJA2 (DnaJ heat shock protein family (Hsp40) member A2)
- DUSP3 (dual specificity phosphatase 3)
- EAF2 (ELL associated factor 2)
- EGFR (epidermal growth factor receptor)
- EHBP1 (EH domain binding protein 1)
- EPB41L1 (erythrocyte membrane protein band 4.1 like 1)
- EPHB2 (EPH receptor B2)
- ERAP1 (endoplasmic reticulum aminopeptidase 1)
- ERC2-IT1 (ERC2 intronic transcript 1)
- EYA2 (EYA transcriptional coactivator and phosphatase 2)
- FEZ2 (fasciculation and elongation protein zeta 2)
- FOLH1 (folate hydrolase 1)
- GAR1 (GAR1 ribonucleoprotein)
- GTF2A2 (general transcription factor IIA subunit 2)
- IGFBP1 (insulin like growth factor binding protein 1)
- IL17RC (interleukin 17 receptor C)
- IPO7 (importin 7)
- KIF14 (kinesin family member 14)
- LAGE3 (L antigen family member 3)
- LRRC41 (leucine rich repeat containing 41)
- LSR (lipolysis stimulated lipoprotein receptor)
- MNAT1 (MNAT1 component of CDK activating kinase)
- MYDGF (myeloid derived growth factor)
- MYL9 (myosin light chain 9)
- NALF2 (NALCN channel auxiliary factor 2)
- NPEPL1 (aminopeptidase like 1)
- NRP1 (neuropilin 1)
- PKLR (pyruvate kinase L/R)
- PRKCI (protein kinase C iota)
- PSMB10 (proteasome 20S subunit beta 10)
- PSME2 (proteasome activator subunit 2)
- REEP4 (receptor accessory protein 4)
- RLBP1 (retinaldehyde binding protein 1)
- RPA1 (replication protein A1)
- RREB1 (ras responsive element binding protein 1)
- SOX11 (SRY-box transcription factor 11)
- SYPL1 (synaptophysin like 1)
- TACC2 (transforming acidic coiled-coil containing protein 2)
- TBP (TATA-box binding protein)
- TCF12 (transcription factor 12)
- TDRD3 (tudor domain containing 3)
- TM9SF3 (transmembrane 9 superfamily member 3)
- TMEM109 (transmembrane protein 109)
- TOPBP1 (DNA topoisomerase II binding protein 1)
- WASF3 (WASP family member 3)
- WIPF2 (WAS/WASL interacting protein family member 2)
- WNT7A (Wnt family member 7A)
- WSB2 (WD repeat and SOCS box containing 2)
- YRDC (yrdC N6-threonylcarbamoyltransferase domain containing)
- ZNF813 (zinc finger protein 813)

Set: CPC018 MCF7 24H-fenbendazole-10.0
